FYTTD1
Homo sapiens, CM4AI KOLF21J CRISPRi Gene Perturbation Atlas, Harmonizome

Up-regulated genes (195):
ABCG8, ADGRD1, ADGRG7, ADTRP, AKNAD1, AKR1C2, AMER2, ANKRD33, ANKRD40CL, APEH, APOBEC4, ARHGAP15, ARHGEF16, ASCL5, ATL1, ATP5PF, AZIN2, BATF2, BAZ1B, BLOC1S1, BPIFB1, C22orf31, C2CD4A, C3AR1, C8orf74,
C8orf89, C9, C9orf152, CACNA1E, CACNA1S, CACNG3, CARD19, CARD9, CATSPERZ, CBLIF, CCDC154, CCNG1, CCR8, CEACAM1, CELA2A, CFAP157, CFAP97D2, CHCHD1, CHST5, CIBAR2, CIMIP2A, CLDN23, CLEC14A, COL22A1, COX8C,
CPLX4, CPO, CRYBB2, CSAG3, CXCL13, CXCR6, CYP4A11, DCUN1D3, DEFB1, DIPK2A, DKK1, DLX2, DNAJC22, DPPA3, DROSHA, DSC1, EPHB3, ERVV-2, EXOC6, F2RL3, F7, FAS, FEM1C, FFAR4, FIGNL2,
FLI1, FOXE1, FOXP3, FSHR, GABRD, GC, GET3, GOLGA8M, GPR6, GPR85, GRAP2, H2AC1, HHEX, HRH4, HSPA6, IGLON5, IL1R1, IPO7, ISL1, ISM2, IZUMO3, JPH3, KCNJ9, KIF19, KLK12,
KLRF1, KMT2A, KYAT1, LAMP3, LGALS12, LILRB5, LMBR1L, LRIT3, LRRC31, LRRC70, LY6L, MAEL, MEIG1, MIP, MPO, MT1A, NANP, NAT2, NECTIN4, NKAIN2, NOX3, NPPA, NR4A3, NYX, OPRL1,
OR10A4, OR11G2, OR2AG1, OR52A5, OR52H1, OR56B2, OR5A2, OR5P2, OXER1, PATE2, PCDHGA7, PDC, PDIA2, PHACTR3, PLAAT4, PON1, POU2AF1, PRB4, PRELP, PRSS38, RBBP8NL, REELD1, RGS21, RORC, RP1,
RSPH10B, RSPH4A, RTL9, SASH3, SBDS, SCD5, SCIN, SERPINB4, SIX1, SLC2A7, SLC38A3, SLC46A2, SLC9A3, SMPD1, SPEF1, TBX3, TBX5, TCERG1L, TCN1, TEX12, TEX13B, TEX38, TMEM156, TMEM235, TMEM86B,
TMOD2, TMUB1, TREH, TRIM31, TSNAXIP1, UBE2U, UCP1, UNC13B, UNC45B, USH1G, VCF1, VCX, VGLL4, VN1R1, VSX1, WFDC11, ZDHHC17, ZMYND10, ZNF502, ZNF664
